Set: 2-NITROPROPANE
Species: Homo sapiens
Database: Harmonizome dataset LINCS L1000 CMAP Chemical Perturbation Consensus Signatures
Description: A C-nitro compound that has formula C3H7NO2. (Chemical Entities of Biological Interest Ontology, CHEBI_16037)
Set type: small molecule perturbation
Association: gene-small molecule associations by differential expression of gene following small molecule perturbation
Measurement: gene expression by L1000 assay

Increased expression (1):
SNAP25

Decreased expression (1):
- HMG20B (high mobility group 20B)
